Organism: Homo sapiens
Source: Harmonizome dataset LINCS L1000 CMAP Chemical Perturbation Consensus Signatures
Set type: small molecule perturbation
Association: gene-small molecule associations by differential expression of gene following small molecule perturbation
Measurement: gene expression by L1000 assay

Increased expression (164):
RPS6KA1 APOE TIMP2 SDHA DCXR SNTA1 CD72 PDE6D ST3GAL4 MGAT4A ACSF2 TK1 CST6 CAMK1 H2AC13 SNRNP25 TREM2 BIRC5 PSMB3 RASSF1 SDHAP1 MRAS ETHE1 NCAPH ECH1
SLF2 GLT8D2 MAPK3 SLC7A10 NAGA DLST H2AC14 C1QA ARL3 CITED1 PHF7 COX5B IGFLR1 ADRA2B BCL7C PDCD6 CLEC10A MEP1B CCR5 SLC25A20 POP4 CCL2 LGALS9 COX8A ZDHHC14
MAP4K1 ACTG2 NDUFB11 SLC25A23 CPE TRPM8 WNT16 CDK5 SASH3 CAND2 MARCHF2 C1QB IFT52 APMAP AK1 CDKAL1 APOC2 RND2 PRPSAP1 MYL6 VASH1 GNAL MGP ACTA2 ECHS1
ACOT8 CYBRD1 RAP1GAP NDUFB7 SYNGR2 PAX3 MYO15A ILK PXMP2 TMEM9B ATOH1 POM121L2 ARL6IP1 NDUFS3 SLC16A6 GSDMB LRRN3 DSN1 COMMD9 SDC2 RAB40B ANKRD40CL CIDEA HSDL2 SDF2
FBXL15 SP140L RHOC RAB4B USP18 PHYH TM7SF2 CTSW GPD2 EFEMP1 COL4A3 PSMD3 LAGE3 GLO1 HOXA5 ZFP30 PCYOX1 PSPN POLB LIN7B CRYL1 THRAP3 CIB2 UBE2M MGST3
OTULINL MT3 SNX17 GPX4 NR1H3 GSTM3 RAB5C GOLGA2P5 ADGRL3 PLA2G4C CDHR2 FKBPL H2AC25 SIVA1 OAZ3 SIGLEC7 RNASE1 EPCIP LYVE1 DDX25 TRIM31 PLA2G2A PCK1 CALB2 BICDL1
HAMP PODXL2 TBX10 POLR2L CS STAB2 MATK GLE1 BMPR2 MUC3A PEBP1 KRT20 IL32 UNC119

Decreased expression (191):
ARHGEF2, TRIB3, SLC7A11, BHLHE40, PHLDA1, GTPBP2, XBP1, YARS1, MYC, USP3, STC2, FOSL1, CEBPB, IBTK, CAMTA2, SARS1, KCNK5, APOBEC3A, RNF44, FOSL2, CDC42EP3, MICAL2, SHMT2, XPOT, TNS3,
PUM3, USP25, PRRC2C, HIVEP1, EPHA2, ELL, VEGFA, SETD5, MS4A2, YTHDC1, PPP1R15A, IL4R, FAM193A, ABCC10, DUSP5, CYB561, FKBP11, DDIT4, OSBPL10, IL1A, MYO10, CREBBP, FPR2, DNAJB12, VPS54,
MAU2, NAMPT, DEFB4A, FUT8, CDC42BPA, KAT6B, TTC17, ZZZ3, DNAJC2, TRIB1, DUSP6, SLC43A3, ZNHIT6, GFPT1, EWSR1, FTH1, MICALL1, SLC2A3, SLC12A6, ATP2C1, ARIH1, ZNF512B, KHNYN, RNF111, AKR1D1,
ZNF692, ZNF202, SRSF4, FOXA2, GMEB2, TGOLN2, ATP8A2, MNT, INAVA, AVEN, UGDH, PDIA5, AARS1, TMEM258, PHLDA2, TNFRSF17, LARP6, POLR3E, EIF3J, SRPRA, GRB10, AGO2, ATP11B, COL5A2, HSPA6,
ARHGAP26, TSC22D2, INTS3, ERBB4, HSPA1A, BACH1, KDM6B, HMG20A, AREG, KCNJ15, ZNF804A, PARP6, MOK, IL5RA, TJAP1, SLC3A2, SEMA4A, TAL1, AUTS2, AKAP17A, HDC, C11orf24, SLC36A1, SEC14L1, SIRPB1,
SEC63, ODR4, RFPL2, GNAI1, TCF20, PCGF3, CKAP4, VPS37C, ZC3H7A, SLC20A1, PCYT1B, TMEM39A, NDEL1, VAV3, TXNRD1, AKAP8, IER5, FNDC3A, ASNS, KCNJ2, LILRB2, CADM1, EIF3L, TNFAIP6, UPF1,
IARS1, MAP4K5, HSPA13, MTMR3, GSAP, GTPBP4, RREB1, MARCKS, NR4A1, CYP4F3, PTGS2, TMEM33, GFI1B, ZNF638, FFAR2, RPP38, ADAM8, CLDN1, SLC25A37, SPRY1, NOP14, UPK3B, CEP63, SYNJ2, FSCN1,
SVIL, FAM30A, CLCN6, SERPINB2, GGA1, SLTM, CHST1, ETV4, MCFD2, DRAM1, SLC43A1, PIK3R5, PELI1, LAMC2, RAB36, DENND4B

Gene set: BRD-K73697974
